FLI1 KD HUMAN GSE27524 CREEDSID GENE 1608 DOWN
Homo sapiens, ChEA3 benchmark signatures

Content: genes that go down after a single transcription factor is knocked out, knocked down or overexpressed (GEO study)

Genes (290):
PUS7, TFEC, KIFC3, KRT18, YPEL5, DDX11, RRP7BP, SH2B3, MRS2, LBH, NPY5R, CEP85, BCL11B, E2F5, NEDD4, SLC24A3, NDUFAF4, MSC, CDC45, CAPN15, PCDH8, RPP25, MAFF, CDH8, RUNX3,
MCMBP, TBC1D5, ZNF551, ADRA1D, HHEX, ST8SIA5, FCHSD2, URB2, MCL1, CCNE2, HSD17B2, EPB41, CCND1, CDC25A, LYRM1, KIT, FHL2, SMG5, MYB, SIK1, H2AC6, POU4F2, DGKG, SLC7A6, PPRC1,
SOX2, NUP58, BYSL, RCOR1, NUDT11, FAS, DAB1, HOOK1, CHRNA5, EXOSC4, TXLNG, NAA15, SLBP, PNP, NIP7, CXCR4, UNG, GFRA2, RHOH, USP36, XRCC3, IL1RAP, SSX2B, TFRC, PAPPA,
RASSF1, ABHD6, SLC29A1, PPAN, RET, IMP3, RIBC2, PUS1, CCNE1, EEF1E1, BRIX1, JCAD, NR4A3, NOLC1, PRKCB, PKP1, DTL, KDSR, CLSTN2, BCL7A, ZNF124, ZNF239, PDSS1, SGK1, TMEM243,
SUV39H2, DBNDD2, CITED2, SNHG3, STEAP1, FDX1, SLCO5A1, DLX5, SLC11A2, RCL1, ADRB3, MGAT4C, PRR5L, F3, NUP50, PNO1, PAX9, RAP1GAP, TNFRSF12A, PPIF, ARC, DAPK2, CCDC86, MRTO4, RAB11FIP1,
TEAD4, SLC5A6, CD83, PLS1, MARCHF1, ATP1A1, AEN, GLCE, FUT9, EXOSC7, MYC, CAMTA1, YRDC, SH3PXD2A, UTP20, LRRC8B, DDX21, TPSB2, KCNJ18, TRIB1, SHISAL1, FEV, NFATC2IP, WT1, EXOC6B,
ZBTB16, DLG2, IRX5, SNORA21, DCLRE1B, AMOTL2, CLDN1, UAP1, POP1, EGR3, NPR3, ETS2, NOL6, BATF3, HTR1F, RRS1, OBI1, SLC26A2, ID2, BAMBI, IDH3A, MYO10, PKMYT1, CDC6, RRP1,
KMO, KDM7A, CSPG5, PLAGL2, EXOSC9, RFWD3, DKC1, FOS, MCM4, GRWD1, EGR1, ID4, OSTM1, KLHL21, POLR3K, SRSF6, POU4F1, KLF2, RUBCNL, TNFRSF21, CHN2, KCNN1, FADS3, NUDT15, PEG3,
TRPM4, NKX2-2, STEAP3, FGFR3, RNF125, RRP9, TXNIP, TIMM50, DNAJC12, IGF1, NLGN4X, DDX52, EGR2, CALML4, DCTPP1, ZDHHC3, XPO4, RAMP1, GRK5, LETM1, EXO1, AKAP8, USB1, NOP2, ADAMTS1,
DAPK1, PALS1, GYG2, KHK, NKX2-5, SSR3, ORC1, GINS3, THEM6, CLN6, FOSL1, TOR1B, PTGER3, GNA14, ID2B, SNHG17, PCSK2, PPP1R1A, CALCB, C7, MYOM2, GCH1, CER1, ABTB2, HOXD13,
SDC4, NR0B1, SLC25A32, E2F1, SMAGP, HSPA4L, FZD1, WWC1, GRPEL1, DCLRE1A, FGF13, DUSP26, WDR76, PADI2, NT5DC3, PARM1, TTLL12, RIPK4, FAT4, TFDP1, CDCA4, HK2, CACNB2, SLC35F2, TTC13,
BRIP1, UBE2G2, SKP2, FLI1, NPY1R, DKK2, PYCR3, GEMIN4, SYNC, MAK16, KALRN, POLR1G, ALPL, MYBBP1A, CADPS2
